# BA-96-YB32_10uM

Organism: Homo sapiens
Source: Harmonizome dataset NIBR DRUG-seq U2OS MoA Box Gene Expression Profiles
Set type: drug perturbation
Association: gene-drug perturbation associations by differential expression of gene following drug perturbation
Measurement: gene expression by RNA-seq

Dose=10uM (Novartis)

Increased expression (136):
TMSB10, TPI1, PGK1, RPLP1, MYL6, RPLP0, CA9, KRT17, RPLP2, GAPDH, RPS18, LOC112694756, FAM162A, RPL35, S100A9, RPL37, ROMO1, EIF4EBP1, TNNT1, RPL28, BLVRB, UBA52, RPL10A, MZT2A, ATF4,
ZP4, PMEPA1, MZT2B, ENO1, MRPL13, RPS5, EEF1D, DDTL, TIMP1, UPP1, RPS11, LGALS1, RPL15, RPS16, DDIT4, NENF, RPS27, RPSA, RPL13A, WDR54, RPL18A, BNIP3, SERF2, C12orf57, RPS15A,
RPL31, EIF1, ARLN, ECI1, RPS2, FAU, SLC2A1, RPS8, SSR4, VKORC1, RPS15, RPS3, NNMT, GSTP1, IL18, HCFC1R1, RSL24D1, C5orf46, SLC1A5, GPX4, RPL30, NUPR1, RACK1, P4HB, UXT,
RPL36, GUK1, S100A11, ALDOC, C19orf33, RPL23, IFFO1, FHL2, C1QL1, TNNI1, SYTL1, TNIP1, RPS17, RPL3, FTL, BLOC1S1, ZNF90, RPS9, RPL37A, LARP6, BCL7C, SWI5, PLOD1, RPS28, ITGB1,
GNPDA1, NT5DC2, SERPING1, RPS7, POLD4, COX6A1, RPL7A, RPL32, RNASE1, SLC3A2, IER3, RPL12, RPS21, RPS4X, PCK2, GPX1, TXNIP, ISG20, GZMB, DNAJC4, RPL18, PXMP2, PFDN5, HLA-B, PHPT1,
RPS6, PPIB, RPL34, NDUFB11, EEF1B2, MGST3, SEC61G, PPP1R14B, TRMT112, ENO2, TSTD1

Decreased expression (34):
- DHRS2 (dehydrogenase/reductase 2)
- HSPA1A (heat shock protein family A (Hsp70) member 1A)
- HSP90AB1 (heat shock protein 90 alpha family class B member 1)
- DNAJC5 (DnaJ heat shock protein family (Hsp40) member C5)
- MCM3 (minichromosome maintenance complex component 3)
- PCBP1 (poly(rC) binding protein 1)
- HNRNPAB (heterogeneous nuclear ribonucleoprotein A/B)
- PSMD2 (proteasome 26S subunit ubiquitin receptor, non-ATPase 2)
- DNAJC8 (DnaJ heat shock protein family (Hsp40) member C8)
- EIF3B (eukaryotic translation initiation factor 3 subunit B)
- JPT1 (Jupiter microtubule associated homolog 1)
- CCT7 (chaperonin containing TCP1 subunit 7)
- XRCC6 (X-ray repair cross complementing 6)
- MCM7 (minichromosome maintenance complex component 7)
- DNAJA1 (DnaJ heat shock protein family (Hsp40) member A1)
- HNRNPD (heterogeneous nuclear ribonucleoprotein D)
- MRPL20 (mitochondrial ribosomal protein L20)
- PPM1G (protein phosphatase, Mg2+/Mn2+ dependent 1G)
- ILF2 (interleukin enhancer binding factor 2)
- MAGED1 (MAGE family member D1)
- RBM14-RBM4 (RBM14-RBM4 readthrough)
- DCTPP1 (dCTP pyrophosphatase 1)
- HNRNPA2B1 (heterogeneous nuclear ribonucleoprotein A2/B1)
- ATAD3B (ATPase family AAA domain containing 3B)
- MED12 (mediator complex subunit 12)
- GNB1 (G protein subunit beta 1)
- VPS72 (vacuolar protein sorting 72 homolog)
- RAN (RAN, member RAS oncogene family)
- RBM3 (RNA binding motif protein 3)
- CLTC (clathrin heavy chain)
- TFDP1 (transcription factor Dp-1)
- TIMM13 (translocase of inner mitochondrial membrane 13)
- ZMPSTE24 (zinc metallopeptidase STE24)
- SRSF2 (serine and arginine rich splicing factor 2)
